Gene list: A549 BOSUTINIB 1ΜM 24H
Species: Homo sapiens
Database: Enrichr library Sciplex Drug Perturbation Signatures 2025
Set type: genes differentially expressed after treatment with a drug or compound
Resource: https://jaspar.elixir.no/

Up-regulated or higher (498):
AAGAB AARS1 ABCF1 ABHD3 ABL1 ABLIM1 ACBD6 ACLY ACOT7 ACSL4 ACTG1 ACTN1 ACTN4 ACTR2 ACYP2 ADRM1 AFG2A AKIRIN1 AKR1B1 AKR1C2 ALDH7A1 ANKIB1 ANKRD11 ANKRD17 ANLN
ANXA1 ANXA2 ANXA3 ANXA8L1 APBA2 APMAP APTX AREG ARFGAP1 ARHGAP21 ARHGDIA ARHGEF12 ARID4B ARMC1 ATG9A ATP1B3 ATP2A2 ATRAID ATXN2 ATXN7L1 B4GALT4 BBX BCAP31 BCL2L13 BCLAF1
BDP1 BRCA1 BRCA2 BRF1 BRI3BP BTRC C1QBP C2CD5 CADM2 CADPS2 CAPNS1 CATSPERB CAVIN1 CBX3 CCDC18 CCDC88A CCNB1IP1 CCND3 CCT3 CD151 CDC27 CDC42BPB CDC42EP4 CENPE CENPF
CEP250 CEP57 CHMP4B CHORDC1 CIP2A CLIP1 CLOCK CLU CMIP COBL COG5 COTL1 CPSF7 CREBBP CSE1L CSGALNACT1 CST3 CTNNB1 CUEDC1 CYB5B CYP20A1 CYRIB DAND5 DCAKD DDOST
DDX3Y DDX56 DDX6 DHCR7 DHX8 DIAPH1 DIAPH3 DIS3L DMWD DNM1 DNM2 DOCK5 DPY19L1 DSCAM DSTN DTL DYNC1H1 EBNA1BP2 ECE1 EEF2K EFTUD2 EHD2 EIF2S1 EIF4G1 ELF2
EMC10 EMP2 ENAH ENO1 EPAS1 EPB41L4A EPRS1 ERO1A ETS2 ETV5 EVL EXOC4 EZH2 FADS2 FANCA FANCD2 FARP2 FBH1 FDPS FGD4 FKBP4 FLII FLNA FLNB FLOT2
FLVCR1 FMNL1 FTH1 G3BP2 GALC GAPDH GART GEN1 GGH GINS1 GIT1 GIT2 GLIS3 GLO1 GNB1 GNPNAT1 GOLGA2 GOLGA7 GPC6 GPX2 GRB2 GTF2H3 H1-3 H2AX HACD3
HARS1 HDAC4 HDAC9 HEATR1 HECTD1 HIF1A HMGB1 HNF1A HNRNPU HSP90AB1 HSPA8 HSPG2 IGF1R IGSF11 IMMP2L IPO7 IQGAP1 ITGB1 JAK1 KANK2 KAT6A KDM3B KIAA0319 KIAA0586 KIF14
KIF20B KIF2A KIF4A KLHDC4 KLHL5 KMT2A KNL1 KPNA6 KRT18 KRT7 KRT8 KRT81 KYAT1 LAPTM4A LARP4B LIMS1 LMAN2 LOC112694756 LPCAT3 LPIN1 LRIF1 LSM12 MAFK MAGT1 MAP1B
MAP2K1 MAP7 MARCHF6 MARK2 MASTL MAVS MCM4 MCM8 MCPH1 MELK METTL15 MFSD12 MGRN1 MKI67 MLLT10 MLLT3 MLXIP MMS19 MPHOSPH9 MPRIP MRPL13 MRPL30 MRPS21 MRTFA MUSK
MVB12B MYEOV MYH9 MYO1E MYO9A MYO9B MYOF NAP1L1 NASP NAT8 NAV1 NCAPD2 NCAPG NCOA2 NCOR2 NDUFA10 NFXL1 NLGN4Y NOL10 NOL11 NOP58 NPEPPS NPLOC4 NPRL3 NR2F2
NR2F6 NRDC NSMCE2 NUCKS1 NUMB OGDH PACSIN2 PAFAH1B1 PALB2 PALLD PARPBP PBRM1 PCDH9 PCED1B PCLAF PCNX2 PDE10A PDE1C PDSS2 PEG10 PFKP PFN1 PHF12 PHGDH PILRB
PIP5K1A PLEC PLK1 PM20D1 PMM2 POLR2A POLR2E POTEF PPP1R12A PPP2R5A PRCC PRDX5 PRKCI PRKD2 PRKDC PROC PROCR PRR11 PRRC2C PSD3 PSMA3 PSMB5 PSMC5 PSMD1 PSMD7
PTPN11 PTPRF PUM1 PUM3 PWP1 PYGB QTMAN RAB33B RAB3GAP1 RAD23B RAN RANBP2 RBFOX2 RBL1 RBM3 RBMS1 RBPMS RDX REL RGS20 RGS3 RHOBTB1 RNF216 RNF217 ROCK2
RPL19 RPL27 RPL3 RPL31 RPL34 RPL7A RPLP2 RPS17 RPS21 RPS23 RPS27A RPS29 RPS3 RPS5 RPS6 RPS7 RSRC1 RSRC2 SAMD11 SARS2 SCD SCMH1 SEMA3C SEPTIN7 SETD2
SETX SFI1 SFPQ SH2D4A SHPRH SIL1 SLC16A5 SLC25A15 SLC2A6 SLC35F5 SLC38A7 SLC39A6 SLC3A2 SLC71A2 SLC7A11 SLC7A5 SLC9A2 SLTM SMAGP SMC4 SMC6 SMG1 SMIM44 SMPD4 SMURF2
SMYD3 SNRPD2 SNX24 SPINT2 SPRED2 SRGAP2 SRP72 SRRM2 SSR4 STK4 STRN3 STX8 SUZ12 SWAP70 TACC3 TAF3 TAGLN2 TANK TBCE TBCK TCF7L1 TEAD1 TFRC TGFBI TGIF1
TGOLN2 THADA THRAP3 TIMM50 TJP1 TLK2 TLN1 TM4SF1 TMEM120B TMEM51 TMEM65 TMSB4X TNFAIP8 TNS3 TOMM70 TOP2A TOP6BL TOPBP1 TPM3 TPST1 TRAP1 TRIM28 TRIM37 TRRAP TTC27
TTC3 TTLL10 TUBA1B TUBB TUT4 TXNRD1 TYW1 U2SURP UBL4A UCHL1 UCK2 UHRF2 ULK2 UPF3B USP25 USP8 UTRN VIM VOPP1 VPS41 VPS4B VPS72 VTI1A WAPL WDFY1
WIPF1 WNT7B WWC1 XIAP XRCC6 YIF1B YIPF5 YWHAB ZBTB4 ZC3H3 ZC3H8 ZFAND5 ZFR ZNF254 ZNF281 ZNF367 ZNF43 ZNF567 ZNF638 ZNF644 ZRANB3 ZSWIM6 ZZZ3

Down-regulated or lower (499):
RAB10, PCNX1, ARF4, SKIL, VCAN, OLA1, CTSD, TRIP12, NRG1, SETD5, LRMDA, NINL, GNAQ, ELF3, KCNT2, GOLM2, MLEC, ASXL2, NAA25, PRDX1, SDC1, PILRA, GAREM1, KIF13B, WDFY3,
NR6A1, MBTD1, FAM13B, REPS1, CPNE8, CDC73, CEMIP2, PUS7, PRTG, ZNF33A, DAG1, ESYT2, MTCH2, THOC2, SDCCAG8, LTBP3, LTBP1, NR1D2, SMIM14, LRP5, COP1, LONP2, PCNX4, RPS20, TANC1,
ZNF609, NFIA, LRPPRC, INPP4B, CKAP5, GALNT15, SEL1L, MSI2, ARHGAP5, GPHN, GFPT1, STAU2, ARHGEF28, USP36, AFF1, RBM20, EXOC6B, DAPK1, SRFBP1, LRP8, RPL35, ARL15, P4HA1, DDHD1, FCGBP,
CACNA1D, HM13, GSR, DCBLD2, C5, TPCN1, MAP4K3, MAGI3, EEIG1, CA12, EVA1C, TAF2, GRAMD1A, B4GALT1, HSD17B11, MED13L, RPL13A, UGDH, OSBPL10, KYNU, LTAP1, VIRMA, ARHGAP12, MED13, PATJ,
UBE2E1, IQGAP2, LCLAT1, SCAF8, SEPTIN9, CLCN3, AVL9, PPM1G, PLAUR, ATAD2B, EPS8, ADNP, EXT1, AKR1B10, MKLN1, FAM120A, KMT5B, PTPN12, BMPR2, TNRC6B, CDYL, ANAPC5, R3HDM1, RSBN1L, RABGAP1,
MAST2, ITFG2, ADAM10, GNB5, LCOR, NFKB1, PDPR, FRYL, OSBPL3, DNAJC22, SCN8A, ANK3, CAMKMT, MUC5AC, ZNF800, WASHC5, FRMD3, VEGFC, USP3, IGF2BP3, PIR, BLVRB, UACA, KLF10, CNKSR3,
UTP18, PLD5, MON2, RNF19A, CPNE4, NFAT5, GPCPD1, RERE, PLPP1, SLC39A11, NBR1, EPHX1, PDIA4, JUP, ABTB2, CUX1, FAM81A, GRID1, NF1, SH3D19, CNTNAP3B, OSMR, LRBA, LYPLA1, MORF4L1,
ZCCHC7, EVI5, EIF4G3, GPRC5A, GON4L, RABGAP1L, ARB2A, NEDD4L, ITPR2, NR4A1, TACC1, PPIA, ABCC1, PLS1, CASTOR2, TAF15, LTBP4, MEGF9, PDE7B, HOMER2, RIOK3, ZNF618, RAB6A, ZMYM2, TCF12,
TUBD1, MORF4L2, PHLPP2, C1RL, SPPL3, PHC3, CDR2, AKR1C1, PRKCE, ABCC3, ZFAND3, SH3PXD2A, SHANK2, CUL5, PERP, KIF1B, PEAK1, PON2, WDR43, AKR1C3, SIPA1L3, ITCH, MAP4K4, TMTC2, RBM39,
CCDC34, NOL9, ATP8B1, AKAP1, FOXO1, RBFOX3, RHPN2, SLC25A13, CHD9, TSC22D1, LGR4, GULP1, PTPRM, FASN, UBE2O, MAP3K21, KIF13A, CBFB, ZKSCAN1, UBXN2A, RPS11, NSD1, NGLY1, VTA1, IARS1,
RPS12, FGD6, DNAAF9, CALR, CNTN1, SEC31A, PLA2G4A, NUDCD3, ASCC3, TBL1X, AGO2, TRAF3, MAML3, LPGAT1, UBE2Z, CEMIP, ZNF292, ATOSA, FSTL4, ETFA, TRPM7, AUTS2, RPH3AL, NHSL1, RPL12,
SLC20A2, SYT1, FTL, ATE1, HADHA, XPO1, STT3B, CAMK2D, DENND4C, GBE1, ATP6V1H, EHBP1, SYNRG, SUMF2, KMT2E, COL4A5, CDK17, VMP1, EDN1, CP, BLTP2, NQO1, MUC5B, PBX1, SLC12A2,
CD55, SYNE2, FOXK1, PLD3, EGLN1, SETBP1, TACC2, PLPP2, FBXO11, ST8SIA4, CCDC12, ARHGAP24, PDE4D, NCOA3, CPT1A, FBXO34, RNF38, BAZ2B, MDN1, TRAPPC9, LARGE1, NBEA, CLIP4, ALCAM, RBM26,
GPRIN3, WARS1, RNGTT, ABL2, ENOSF1, EPB41L1, SSH2, WAC, BORCS5, ERC2, SLC25A21, GALNT11, ELL2, SCFD1, RPTOR, ERGIC3, ARHGAP26, SF3B1, COMMD1, SLC2A3, COMMD10, NEDD4, CPPED1, ATP6AP1, SVIL,
PDK4, SHLD2, SMG6, RAD21, POU2F1, ITGB4, TPD52L1, XRN2, APPL2, COX8A, PPIB, SCAF11, TNFRSF10B, GABRB3, ATXN1, RORA, PSME4, THSD4, FNDC3B, ITGA3, PICALM, URI1, DNMT3A, ETF1, CDC42BPA,
NTS, FAM107B, ANTXR1, PRKCA, THSD7A, ABCC2, MYO18A, TMEM41B, ZMYM4, RBM6, TENT4A, ISG20L2, ZFP36L2, BMPR1B, ADAMTS10, CAPN7, SUFU, WWOX, UBTD1, MTUS1, ANXA4, CSNK2A2, IQCB1, UBE2K, GPATCH8,
ATL2, RPL27A, MEIS3, RAPH1, CCAR1, RAP1GAP2, SQSTM1, CYP24A1, SNRPA, ITGA6, MVP, TRA2A, SNX17, EFNA5, TNFRSF1A, PDE8A, FAF2, RSF1, HIP1, HNRNPL, ZNF787, NTN4, PPP2R5E, UBE2H, SENP6,
CDK13, ROBO1, PRKD1, MGLL, EHMT1, PLEKHA5, INSR, RIN2, WWTR1, APP, JMJD1C, SLC4A7, FRMD5, RBM47, VPS13C, GRAMD1B, ZBTB20, ST6GAL2, PTGR1, DGUOK, LRRFIP2, TBC1D5, SOAT1, ACIN1, ADAM17,
CABIN1, CAPN2, DPP8, LIN28B, FOSL1, RABEP1, FHIT, PTBP3, ANKRD44, ACBD5, PDIA6, ALDH3A1, KANK1, DMXL2, UNC13A, ZFAND6, ABTB3, PLXND1, ZNRF3, NFE2L2, SERINC5, TGFB1, P4HB, TTC17, LBR,
PHKB, SNRNP70, YWHAG, CEACAM6, USP34, NEB, RAP1B, INO80, USP32, DGKD, SINHCAF, ENTPD5, KHDC4, TP53, AOPEP, MLPH, PTPRK, SPATS2L, SEL1L3, FOXP1, ASXL1, RICTOR, CLIP2, BCAS3
